Dexibuprofen-239 mg/kg in CMC-Rat-Kidney-3d
Rattus norvegicus, Enrichr library DrugMatrix

Set type: genes differentially expressed in rat or human cells and tissues after a compound
Resource: https://ntp.niehs.nih.gov/drugmatrix/

Up-regulated or higher (295):
Acy1, Ptpn18, Tmem50a, Tns1, Itm2c, Slc44a4, Eif4a1, Ubl3, Bach1, Psmd6, Amacr, Hpn, Chkb, Use1, Bdh2, Foxa3, Slc9a3, Dhrs11, Ccdc12, Ggh, Rps17, Bola1, Rarres2, Lyplal1, Psmc2,
Macrod1, Rab17, Yrdc, Rps15, Prph, Adora3, Prodh1, Cmbl, Pfdn5, Psmb3, RGD1561181, Tmem205, Hspa5, Acads, Ivd, Khk, Decr1, Mgat3, Ndufa3, Ahcy, Gss, Capg, Vegfa, Pecr, Smad5,
Paxx, Tmed7, Rpl35a, Gnmt, Nsmce1, Pck1, S100a9, Fmc1, Ndufs2, Agrn, Faap24, Ppp1r1a, Sertad1, Nlgn2, Cope, Lamtor2, Adtrp, Suclg1, Pbld1, Bbs2, Trpm7, Grpel1, Slc6a18, Pmpca, Clcnka,
Slc25a4, Rap1gap, Hrg, Vps51, Ltap1, Anxa1, Mrpl9, Ywhag, Ehhadh, Tpt1, Marchf6, Slc22a2, Etfb, Hdac6, Cstb, Btg2, Tbce, Clpx, G6pc1, Acadvl, Haao, C13h1orf116, Trappc6a, Cyp2e1, Hsd17b10,
LOC494529, Bckdhb, Ppp1cb, Gamt, Kdelr1, Gstp1, Tpd52l1, Tacstd2, Brk1, RGD1565157, Ldha, Tmed9, Inhbe, Mmp14, Abhd14a, Acp5, C1qb, Kgd4, Naxe, Tspan12, Gmfg, Araf, Hacl1, Isyna1, Glod5,
Id3, Tnfrsf12a, Tspan8, Ephx2, Popdc2, Glyatl2, Mrps7, Irf7, Ndufb8, Psmd3, Man2c1, Hif1a, Exosc4, Rpl10, Itpa, Slco4a1, Jagn1, Auh, Fth1, Dao, Slc25a25, Stt3b, Klhdc8a, Rps3a, Cdkn1c,
Akr1a1, Cdo1, Tmlhe, Lyz2, Cdh1, Sert1, Hadhb, Nek7, Mmp2, Psmb7, Dnaja2, Lcn2, Gclc, Cpt1b, Ldhal1, Rras2, Banf1, Sod1, Hadh, Rnaset2, Cpt1a, Akr1b1, Acadl, S100a4, Smagp,
Cebpd, Cnot10, C1qa, Abcb6, Cops4, Hspa8, Atp5mc2, Gdf15, Zfp36, C1h11orf58, Sub1, Cryab, Mrps35, Crat, Slc22a7, Dus1l, Eif3h, Tst, S100a1, Acaa2, Cldn7, Id1, Vnn1, Tmem252, Rps8,
Tmem14c, Psma5, Upb1, Umod, Lypla1, Eif5, Mrps23, Psmb4, Hmga2, Ccl6, Fxyd2, Map4k3, Plat, Thnsl2, Nop53, Mcrip2, Slco1a1, Cdc50a, Fbxw5, Nupr1, Chd1l, Napa, Pop5, Capn15, Prp2,
Slc22a12, Rhoc, Rbm10, Aifm1, Nfe2l2, Ibsp, Sar1b, Wfdc2, Eci3, Slco1a8, LOC103690178, Pnpla2, Dcn, Cnppd1, Amfr, Klc4, Vim, Tacr1, Psme1, Aspg, Idh3g, Vmp1, Ftcd, Cp, Snn,
Eif2s1, Brox, Fbxo9, Sult1a1, Atp6v1f, Ctsl, Txnip, Slc3a1, Inmt, Rab11a, Ypel3, Slc7a12, Atp6v0e2, Slc31a2, Nubp1, Tgoln2, Rps10, Uqcrc2, Actl6a, Arl1, Etnk1, Gchfr, Perp, Pdcd6ip, Anapc2,
Spp1, Chst10, Lgals3, Fcgrt, Mgst1, Retsat, Atp6v0b, Haus7, Cela1, Tmem256, Ppfia4, Fahd2a, Scn4a, Urod, Ghdc, Crb3, Acaa1b, Kcna2, Cr1l, Nipsnap1

Down-regulated or lower (305):
Abhd14b, Abhd17c, Acsm2, Acss2, Acta2, Adi1, Agxt2, Ak3, Akr7a3, Anapc5, Anp32a, Anp32e, Apcs, Apoe, Apoo, Arl6ip5, Aspa, Atad1, Atp1b1, Atp5f1a, Atp5f1c, Atp5f1d, Atp5mc1, Atp5mc3, Atp5pb,
Atp5po, Atp6v1a, Atp6v1c1, Atrnl1, Babam2, Bckdk, Bkgd, Btbd1, Btbd2, Btf3, Bzw1, C13h1orf115, C5h1orf210, Calb1, Calm3, Calml4, Camk2n1, Canx, Cbs, Ccdc47, Ccn2, Ccng1, Cd63, Cd74, Cdc42,
Ces1c, Cfl1, Cib1, Clp1, Cltc, Cltrn, Cnpy3, Coa5, Col6a3, Comt, Copg1, Coprs, Cops2, Cops6, Cops9, Cox14, Cox5a, Cox7b, Cpq, Crtap, Cryz, Csde1, Ctbp1, Cux1-ps1, Cx3cl1,
Cxcl12, Cxxc5, Cycs, Cyp4a8, Dcxr, Ddc, Ddit4l, Defb1, Degs1, Depp1, Dgkg, Dhtkd1, Dio1, Dlat, Dock8, Dpp7, Dram2, Dstn, Dusp7, Echdc1, Eef1b2, Egf, Ehd1, Eif4g2, Eln,
Emc10, Emc3, Epcam, Fads1, Fahd1, Fbln5, Fbp1, Fgf9, Fh, Fmo1, Fmo3, Fn3k, Fndc3b, Folr1, Gal, Galnt11, Gars1, Gatm, Gclm, Glb1, Glmp, Glul, Gpx3, Grhpr, Gsta2,
Gsta3, Gstt3, Hao2, Hddc3, Herpud1, Hexa, Hmgn1, Hnrnpk, Hnrnpm, Hoga1, Hsbp1, Hsd11b2, Hspe1, Igfbp3, Igfbp5, Igsf11, Immt, Itgb1, Ivns1abp, Kctd6, Kiaa1191, Kmt5a, Krt7, Lactb2, Lamp1,
Lamtor1, Ldhb, LOC685548, LOC690109, Loxl1, Lrp2, Lrpap1, Ltbp4, Maf, Manba, Micos10, Mpc1, Mpst, Mrfap1, Mrpl16, Mrps12, Mrps16, Mrps25, Mrps30, Msmo1, Mtarc2, Mtch2, Mxd4, Nat8f3, Ndel1,
Ndrg1, Ndufa5, Ndufb10, Ndufb5, Ndufb7, Ninj1, Nit1, Nme2, Nnt, Nomo1, Npm1, Nr2f6, Nrep, Osgin1, Oxa1l, P4hb, Pah, Palm2akap2, Park7, Pcbp1, Pdia3, Pdk2, Pdzk1ip1, Pgam1, Pgk1,
Pgrmc1, Pkig, Plac8, Plcg1, Plekhb2, Pmm2, Pole4, Ppm1b, Ppp2ca, Prdx1, Prkar2a, Prodh2, Psat1, Psph, Ptpn11, Pts, Pyroxd2, Rab11b, Rab29, Rack1, Ranbp1, Rbp1, Rfk, Rida, Rin2,
Ripk4, Rnasek, Rnf10, Rnf5, Rnpep, Rpl12, Rpl21, Rpl23, Rpl6, Rps11, Rps19, Rps20, Rps6, Rraga, RT1-Da, Rtl8a, Scnm1, Scp2, Sdcbp, Sdhb, Sdhd, Sec11a, Selenop, Serp1, Sesn1,
Skap2, Slc22a18, Slc25a10, Slc25a3, Slc37a4, Slc3a2, Slc49a4, Slc4a4, Slc6a8, Slc7a7, Smpd1, Snrpb, Snw1, Snx3, Snx5, Snx6, Sod2, Sparc, Spp2, Srsf5, Stard7, Stmn1, Sumo3, Sypl1, Tagln,
Tagln2, Taldo1, Tardbp, Tff3, Thada, Timm17a, Timm8a1, Tmbim6, Tmem183a, Tmem9b, Tmpo, Tnc, Tnni3, Tpm2, Tpm4, Tpp1, Tram1, Trim35, Tsen15, Tubb4b, Tubb5, Txn1, Ugdh, Vdac2, Vdac3,
Vps29, Wls, Wsb2, Zfand6, Znrf1
